Set: GSE157777_2_v_0_foxa3_mouse
Species: Mus musculus (genes given as human orthologs)
Database: Harmonizome dataset RummaGEO Gene Perturbation Signatures
Description: wt female strain background c57bl/6 /variation sex liver vs ko male strain background c57bl/6 /variation foxa3 cre yap1 sex liver (RummaGEO, )
Study: GSE157777
Link: https://rummageo.com/term-search?q=GSE157777
Set type: gene perturbation
Association: gene-gene perturbation associations by differential expression of genes across RNA-seq samples from NCBI GEO
Measurement: gene expression by RNA-seq

Increased expression (1461):
ARL8A, PLOD2, ATP8B1, NT5DC3, ANAPC2, KRT18, SLC12A4, C5, MYBPC3, NHSL1, SLC39A4, TRMT6, MMP14, SAMD4B, ADCY1, DOP1B, ITIH3, PPP2R5B, ZMAT3, LACC1, MYO9B, RAP1GAP, DGKZ, DHX32, NFKB2,
MYO1C, APAF1, MKRN2OS, KMT5A, ACIN1, SURF4, ASXL1, NCK1, DUOXA1, PLXNA3, P4HB, PKP2, ANK2, TGFA, C3orf52, PBK, GML, CCN5, SHISA5, C9orf72, TBC1D21, SPPL2A, SRGAP2, PPP1R13B, TBC1D14,
SNTB1, WDR1, DKK3, NUAK1, ITFG1, ELAPOR1, CX3CR1, CIB3, SCUBE1, SUPT5H, RAB3GAP2, OSMR, MCPH1, JPT2, CDC25B, PPP2CA, SPEN, PTPRO, IRAK1, HMGXB3, GGT6, FOSL1, TUBB, ANKRD35, ALPK1,
DESI2, MTMR10, GMCL1, SLC25A15, DUSP4, FZR1, NCF4, CFAP44, SPON1, PC, GUSB, PDGFA, STAM2, EID1, TMBIM1, CD63, ANKRD53, WASHC2C, FBXL19, MYADM, ZNF746, SIRPA, MYBL1, LNX2, NOL4L,
CLDN2, USP43, SBNO2, LRFN3, RASSF3, EIF4E3, PLA2G4A, IRAK3, SPMIP11, LCP1, GMIP, BTG3, GFPT2, FAM3D, CAPN2, TAX1BP1, SLC15A3, ABTB2, GRHL1, GBX2, AREG, TAF6L, AP2A1, F2R, KRAS,
CNP, CITED2, PTGR1, EIF4ENIF1, DPY19L1, CD9, CHSY3, IL17RB, DDX54, IL1RN, ATP1A4, SPI1, CHD9, TUFT1, BAIAP2L2, CFAP97D1, SACK1A, PKM, SLC13A5, ALS2CL, SPECC1, CCDC120, FYB2, RIPK4, TLR7,
LRP11, IQGAP1, TM9SF4, SLC30A9, PDP1, PARS2, CLEC7A, AREL1, ADAT3, CLN5, SRXN1, NPDC1, HAVCR2, SMPD3, STT3B, TCIM, PLEKHA5, TUBA1B, CDC42BPB, CHMP2B, PNRC1, SLC25A4, DUSP10, LCN2, MAP2K1,
RRP1, DENND2B, LRRC14B, MCUB, SPTAN1, NOS1AP, ADAMTS7, CAPRIN1, ESYT2, FXYD6, IFNGR1, CHST11, BMP6, JUND, MAPKAPK3, CSNK1E, PLIN3, CYSTM1, ARHGAP25, QSOX1, SGCE, GRN, IL10, PROM1, TFE3,
CACNG4, SYNC, IKBKE, LMO7, GLTP, SLC18A1, GAS7, ADAMTS1, PARVA, ABLIM1, ATXN10, TUBB6, OCSTAMP, MOK, HIP1R, FBXO25, SEPTIN11, CENPF, INSC, CCDC149, GPR39, TUBB3, PEA15, GALNS, RELB,
SLC35D1, CDS1, DUSP1, ERCC3, CDCA2, PGM1, FNDC10, LMCD1, PLS1, CDC42EP5, IL10RB, SETD7, ATP11A, C1QL2, NUDT4, ALG8, SLC7A4, BTC, IFT122, ERGIC1, DTX4, TRIM47, BAZ1A, SPNS3, SPMIP2,
WNT7A, KIF14, KDM4B, EDEM2, FHIP1B, GAK, SEC61A1, PRR15L, RFX1, ARRB1, TIFA, GCC2, LGALS3, TMEM185B, CLCF1, SLC44A3, ADAM7, CASQ2, ARHGAP9, SLC48A1, CAPG, BTK, LGMN, LRRFIP1, PGD,
UBXN2A, CENPT, PRMT2IP, CALD1, OSM, CD14, LZTR1, PDE4D, GIPC2, PAFAH1B2, C2CD4C, GRK3, SLC35E4, ANXA4, RAB32, SUCO, ASB11, BAIAP2L1, ANXA7, PPIP5K2, RTN4, MGAT4B, PSMA1, WNT10A, ANXA2,
ST14, ARHGAP44, COL4A1, LAMP1, PYGB, FRMD8, GORASP2, HUNK, HTATIP2, ZC3H12D, RRAGD, FKBP10, OLFM2, SETD2, RNASE1, KLC2, UAP1L1, SPIRE2, CAP1, SERINC2, NPLOC4, RABGAP1, SPATS2, NUP205, DAG1,
RGS1, MAN1A2, TMEM200B, TSPAN15, CHDH, GAS2, GALNT10, LSR, DENND10, ADAM10, NLGN2, HEXA, IFNK, CDC42, RUNX1, PLIN5, PLA2G7, FOSL2, PLD1, ANKRD27, CPE, SMAD3, CHKA, AQP7, B4GALT6,
ZNF618, CD36, AMZ1, TCEA3, NUBP1, NQO1, ICOSLG, SLC39A11, CD244, MROH1, ANKRD40, PDIA3, TSC22D4, F13A1, NLRP3, AGAP1, SCN2A, BCORL1, TPR, NFKBIZ, ETS2, PLEC, SNTA1, BAHD1, RTN4RL1,
PFKP, MEGF10, PFKFB3, NEDD4L, GLDN, MINK1, ARHGAP17, EFNB1, FAM124A, RAB1A, PFKL, MYO5A, GATAD2A, IL22RA1, ADAP1, ITPKC, IRF2BP2, CLINT1, CEP55, EPB41L1, SCAF8, SPARCL1, VILL, LHX6, KIF3B,
CXCR4, COL6A5, SLC7A7, TLCD5, ZNF592, HJV, FST, RNF11, HEBP2, MARCHF9, NECTIN1, ATG2A, MBTPS2, KIF26B, KRT23, FURIN, DNAH5, FERMT1, GLIPR2, ALDH1A3, ANXA5, PARP3, ALCAM, EPN2, LMTK2,
NEK7, SPAG5, IER5, SPATS2L, ZFHX2, NAP1L1, SDR39U1, E2F1, PLEKHA1, SIK1, LDHA, PPM1H, ZFPM1, ACTG1, SF3B4, CBLB, GAB2, PLXNB1, TMEM212, SLC11A2, GNA11, PDK4, MAP7, PTPN23, HTR7,
ARSA, G6PD, RAB8B, RBM24, SOWAHB, RAB15, EID2, FAM131C, ZFP36L2, GLA, ARID3A, WFDC3, RBMS2, PHLDB1, THBS4, TMEM86A, SCYL2, EXTL3, FCHSD1, NEURL1, EMILIN2, TUBB4B, USP20, RPH3AL, MAN1B1,
PRUNE1, STRADA, SGO2, ZFP36, MAP3K1, ARHGAP18, ACTR1A, LEPROT, SNX10, APBB1, BAG2, PLB1, TMEM43, MDM2, NRXN2, VDR, GIT1, CLU, GNAI2, NACC1, DMPK, TMPRSS15, IGDCC4, HDLBP, SIK3,
GLS, CFB, INF2, LY9, BBS9, CCR1, MYH9, TGIF1, PDE4A, WWTR1, DBNDD2, ASNS, RGS2, FANCG, SSBP4, MAP3K14, ITGA5, MMP24, LRRC59, SSX2IP, ZSWIM8, MTNAP1, SCARA5, CD300A, GNB1,
UBAP2, RHOD, MMP12, EHMT2, VARS1, LRG1, EPS8L3, ITGB2, OPHN1, EPHX1, HSD17B12, UBE2J1, SLC16A3, CPNE8, TYROBP, PLD4, GOLGA5, TESK1, COL5A3, SMAD1, PIK3R5, CSF3, PHLDA2, RAB11FIP1, PPP1R21,
TMEM176A, ACTR2, SCUBE3, MUC13, ACTR8, UGDH, AJM1, TRH, RND3, DUS1L, RAB11FIP5, COLGALT1, TBL3, STAC, RAD51B, TMPRSS2, RNF10, UBAP1, PSMA4, MEF2D, CPD, SLC1A4, AEBP2, CDHR2, HCN2,
ZFP36L1, ZNF236, PPP3CC, HPX, PON2, GPNMB, GATAD2B, MAP1S, TRAM2, DMXL2, CD68, HR, AGPAT2, MARCO, NRG1, FCRL2, DYRK1A, SBF1, ABCC5, GNG12, FRMD4B, GTF2IRD1, PKN2, SLC6A8, WDR48,
ARHGAP27, CAMK2N2, SZT2, ISYNA1, SIMC1, TNFRSF1A, PLEKHH1, MAPRE3, CLN6, TCAF1, APBA2, EFCAB3, NAT10, TBC1D9B, ABR, SLC43A2, TSPAN17, GATD1, MEOX2, PLPP2, APCDD1, PELP1, MOB3A, RBBP8, MAB21L3,
BLTP3A, CYBB, TCEAL5, NUDT18, RFC2, TSPAN9, TJP3, NCF1, ARHGEF5, PLEKHF2, CYFIP1, FOXP4, ALOX5AP, ARF3, CGREF1, NPC1L1, JUN, CHAF1A, LITAF, ITGA3, PGS1, FKBP1A, UBE2V2, GJA10, RAB44,
SLC13A3, GPAT3, SFI1, MMP13, SPTLC2, TMCC3, DYRK3, ADAMTS15, CDC42SE2, ARHGAP11A, WBP1L, NOX4, NFASC, SLC40A1, VCAN, SLAMF8, MICU2, UNC119B, VANGL1, PSD4, MYO15B, C11orf86, CTSD, TPM4, CXCL16,
ROCK2, TMEM167A, SCRIB, FNBP1L, ITM2C, MRTFA, XRN2, SLA, UVRAG, NADK, NEDD9, GTPBP2, PLBD2, PLK3, FAM135A, BMP8B, MAN2A1, PPARG, MLKL, TMEM268, LRRC75A, TMEM64, LIMD1, GPX3, MORF4L2,
MAPK3, PACS2, CDHR5, SMURF1, SLC6A13, IFNGR2, MYO1E, GASK1A, MEF2A, KCTD3, THEMIS, TRAIP, BABAM2, SLC1A1, MAP4, SYT12, NSF, RSPH1, P2RY6, PAK1, TBXAS1, MRTFB, KRT8, PDLIM7, TNRC18,
LRRC20, ADORA2B, FYB1, NFIL3, PPL, EXOC6B, CYP21A2, SLC17A4, UBE2C, HK2, GADD45G, EHBP1L1, TEDC1, IL7, TNFRSF12A, TOP2A, PRKX, DUS2, HESX1, NUP54, SLC20A1, CKAP2L, SDCBP2, OSTF1, ROBO1,
LY6D, ANKMY1, MTNR1A, TLR2, CIITA, GPR35, DST, VMP1, COL4A2, CRTC1, FHL3, CAPZB, ATR, ARPP19, LARGE1, GPX2, CPXM1, CCDC88A, CLDN7, ANXA6, SPRYD3, SRD5A3, AHNAK, MYH10, TUT7,
SSTR2, ERMP1, EPS15, TMEM51, PIK3C2A, PRMT2, ATG4C, HAUS8, CP, ANO10, IPO4, PLEK, RHBDF1, PLAT, GSR, CD44, DNTTIP1, CTNNA1, GPSM2, PHOSPHO1, TMPRSS7, DHRS9, MOGAT2, CD93, RPN2,
GSK3B, MYO1F, ERBIN, MYO1D, CDC25A, ATN1, ARPC1B, RAB3D, CCDC181, MSANTD3, ARL6IP1, DHCR24, SLC10A2, COL3A1, SORL1, STK10, IRF8, TERB1, XPNPEP1, ACE, FRK, COL15A1, EPPK1, NUP214, METAP2,
CTPS2, CC2D1A, USP32, DDR1, PSD, CARD10, EGR1, KANSL1, ABCG2, OPN3, CD2AP, FAM114A1, MVP, TUBG1, PGK1, IGF2BP3, CACNA2D4, SGSM2, SPON2, SLC35E3, PPFIA4, TM4SF4, MPZL3, CAST, EXOC3L4,
CX3CL1, GLIS3, TBCD, SHC2, EIF6, PPP1R36, SOX9, PBXIP1, SYNJ2, PRR12, FKBP15, LRRC39, TNFAIP1, TDRD7, PRKAR2A, RHBDF2, TCF12, PTPN21, GRK6, ACTC1, DENND11, PGAP6, MYO7B, MED13, STEAP2,
GRAMD1B, DUOX2, EFTUD2, IFNLR1, TRAPPC10, GUCY2C, DHRS13, C1orf116, MYEF2, NT5C2, TRPM4, STX3, MARK2, C8orf34, MBOAT1, CD300LF, COL1A1, P2RX4, FGFR1, C19orf38, TAGLN2, ITPR3, TGFBR2, MTHFD2, LRRTM4,
IL1R2, TP53BP2, AFF4, PKD1, TTC39A, PSAP, DCAF12, PHC2, LPL, ESCO2, YWHAH, ZFP90, EVPL, DNAH1, MYOZ1, NCAM2, NCKAP1, AOX1, BCL11B, ARHGEF3, JPT1, ASAP3, GCA, JAK3, TMC5,
UNC119, ACAP2, LYSMD2, ARHGEF18, FABP4, DPP7, NCOA6, MCM6, MSN, HMOX1, IGSF1, PARD3, RHNO1, DNAJC10, ELF3, UBOX5, BCR, GAL3ST1, KIF2C, TMEM171, VPS36, ALDH3B1, FXYD4, RELL1, STRN4,
OSBPL11, CAMK1, PDZRN3, TCF25, LY6E, IKBKG, SERINC3, ARHGAP22, PAWR, TES, C1orf226, MIB2, FAM222A, CDH17, MICU1, KIF22, MYRF, TREM2, SETD1A, LRRC55, SERP2, CACNA1B, MAP3K13, APLP2, TMPRSS4,
SHC4, GATA6, ABCA5, RNF44, FMO5, LGALS1, EPDR1, SMC4, FSTL3, G3BP2, MDFIC, CHD1L, IGF2R, EMP1, SLC38A10, TREH, KCNN3, STIL, PLEKHM3, MELTF, ELMO2, NUTF2, TTC3, CYTH4, TRIM59,
MATK, SP3, TACC2, MARVELD2, RAD23B, RALGDS, SUSD6, TGM2, KLF3, TRIO, CDK11B, MIGA1, TMEM141, CLIP2, KCP, CCNA2, EPHA2, CCPG1, AJAP1, TTYH1, ASAH1, DACT2, POPDC2, APOBEC3H, RIPOR1,
PAK4, NIBAN2, OSBPL3, H1-1, TMEM54, ANO6, FABP7, EPB41L5, TJP2, GDPD5, DUSP3, CHMP4C, DHDDS, ITGA2, UBE2Z, TUBA8, SH3BP4, KLF4, FBXW11, DDX41, CCDC122, HS2ST1, FLNB, KCNE4, MAP7D1,
H6PD, UBD, SHB, ZNF335, RCBTB2, EHD4, SMOC2, NEK2, TRIP13, CADM1, CBL, ATP4A, APOA4, PRKCSH, NANS, NCK2, CALM1, DHX15, GABRB3, CDK17, LYN, PLET1, VASP, ZMPSTE24, AGFG1,
SPSB3, ITIH5, CUL9, INPP5J, SH2D4B, SLC26A6, MCM2, MCMBP, ZBTB7B, AP1M1, LRRC66, TMEM45B, CSF2RB, DDX1, RASAL1, UPP1, NIPA2, RNF111, PLD2, MAP3K8, LGALSL, TMEM71, TPD52, SCAF1, MS4A7,
TMEM176B, VIL1, TIMP1, IGFBP1, ENC1, ZNF385A, IRAK4, SH3KBP1, SKAP2, COQ8B, F11R, PIK3AP1, SLC4A4, CGN, HSPB9, C11orf52, ENTPD2, ZFAND2A, SSH1, CLSPN, ACOT9, SLC11A1, BASP1, INSIG2, CLIC4,
ADM, SOWAHC, SEMA6B, ALDOC, AHNAK2, ARF6, MST1R, RHPN1, TUBB2A, SERPINA7, RRBP1, SH3PXD2B, ADD1, CRAT, GCNT2, MARK4, INAVA, STAT6, ATP9A, UHRF1, MAD2L1, ZBTB42, LRMDA, SPMIP3, HNF4A,
ZDHHC3, TEKT5, ADGRG1, GPR137B, ZNF532, PAK6, TTBK2, CD74, RRAGC, SCARB1, MIER2, SDCBP, CCR2, GOLM1, CRIP2, C6, TNIP1, CTR9, PLOD3, NOS2, ACMSD, NUCB2, SCML2, SPDEF, S100A11,
PTP4A2, RHOQ, YTHDF2, POFUT2, PLEKHO1, SDC1, WWC2, NEU3, PRKAB2, TMEM95, ELOVL7, TMC7, PGAM1, ASRGL1, GSS, SLC41A2, STAT3, ANKRD11, MAP4K4, FBXO4, TC2N, ESYT1, SLC35G1, WAS, SAMD4A,
INKA2, LAMA5, AIDA, CLEC4E, ADAM11, SPP1, ASAP2, HSPBAP1, ATF3, CLIC1, SPINK1, HP, CD180, RAB7B, ANTXR2, LMNA, OLIG1, EPS8L2, CACNA1D, SLC35F5, CD53, ASPM, WASF2, TRIP4, E2F3,
GPX4, SLC51B, BTBD8, AKIRIN1, MEGF8, OTULINL, ABCC3, FRMD6, FGR, EIF4G3, TRIM2, SKIL, IHH, UNC13B, TCTN3, CUL1, IL4R, SYK, NCF2, CXADR, IL17RA, DPP9, CTSB, SQSTM1, RP2,
MAPKAPK2, HPGDS, TPRN, ELMO1, CTCFL, CAND2, PRRC2B, IGF2BP1, NALF2, LEO1, BTG2, REEP4, TNFAIP3, CTTN, VOPP1, ATP13A2, SP2, MFSD6, AHDC1, MTMR11, PLEKHM2, ENTPD5, CYB561, ATP6V1B2, EGLN1,
MICAL2, SYMPK, OTUD7B, AP3S1, TM6SF1, CDC42SE1, PPP4R1, SMC2, PDGFC, LRP5, CTSS, ARHGDIA, GAREM1, SLC2A1, AFDN, MGAT5, SACS, SENP6, MANBA, GAS2L1, CAPN1, LPCAT2, KIF11, LASP1, TXNRD1,
ATG16L2, MICALL2, TTYH2, DUSP14, PLCXD3, ITGAX, SLC9A6, SMARCD1, TRIP6, IPO9, DUOXA2, RHOC, TGFBR1, RHOB, CAV2, ETF1, FLT3, TWF1, PRG4, PITPNA, KLF6, NT5C3A, PLCG2, SCN1B, PSMD8,
PIP5K1C, STX7, TNFAIP6, DYNLT3, RELA, P2RX7, ESPL1, FOXM1, ARSB, CAP2, SLC5A1, NAA25, NID1, SLC5A6, TPM1, KDM1A, FGD1, DNM2, KDM3A, ELFN1, TNFRSF10B, COL1A2, ADORA1, ADAM17, SOX13,
INPP5F, EXT1, SCN8A, MYC, CC2D1B, SMARCC1, ICAM1, ATP6V1A, CENPI, MMP15, PGLYRP2, CALU, STOM, AHR, MAB21L4, SORBS2, GPRC5B, YPEL4, MKI67, HMCES, MLEC, CRYBG1, C3orf70, SYCP2, CDKN1A,
CMTM4, CXCL14, C8A, THSD1, ARHGEF2, LPXN, CALR, FAM187B, NCKIPSD, USP6NL, SLC25A25, KCNAB2, STK17B, KIFC3, AAK1, MBD2, CRIM1, TAX1BP3, VPS18, H3C13, NECTIN2, CLDN23, AGPAT3, USP35, REL,
SEMA4B, ALAS2, PTPN1, GPR31, DNAJB12, SHTN1, LUM, BCL2L14, RHBDL3, ZNF608, ZNF609, PGM3, DTNB, NCAPH, LRTM2, UNC45A, CENPS, SYNPO, CD151, NEK6, CEP170B, DUSP8, GARS1, RHOU, MED24,
MED15, NET1, HNMT, SACK1G, TEP1, PROS1, SSR3, STEAP4, PRKCD, SCN5A, TPI1, FAM110A, JCAD, GALNT2, SCAMP5, MAN2B1, RNF216, TFF3, CARD11, PITPNM1, C5AR1, SERINC5, IVL, TLR8, CERK,
AMOT, CACUL1, CHST14, STEAP3, RNF19A, POLD3, SLPI, PEG10, MFGE8, DENND5A, ADAMTS4

Decreased expression (810):
FTCD NCALD FAM107B TMEM79 CYP17A1 LTBP4 COQ10B ILDR1 MME SCRN3 C19orf25 ERBB4 VEGFA ACOT7 HHAT SC5D HBS1L TERT CYP39A1 POLG2 PSME3IP1 MLYCD SLC16A11 KLHL7 SDR9C7
ECSIT GPR108 GNPDA1 MRPS35 PAOX MYLIP TMEM222 NRP2 CGA STARD4 ESRRG NRG3 TTC39B KLKB1 NCEH1 ACAD11 FNIP2 NDE1 MTX3 DCLK3 CYP4V2 LIAT1 NOCT JOSD2 LECT2
NHERF2 PRPS1 CIMIP3 MTARC2 VIPR1 HAAO PNN C19orf67 ZFAND6 IL11RA UCK1 ABHD18 IDH3G NPR2 EPHX2 SALL1 SLC26A4 EBPL CDX4 IDNK GTF2A1 EPN3 NECTIN3 ROBO4 UGT3A1
SPRY4 NAA80 VAMP2 SMIM15 TGFBRAP1 CPT2 HSD17B10 TFB2M CCDC167 ADGRF1 MCFD2 SLC38A6 FMO1 BID TSPAN33 APOH HSD17B7 SLC46A3 DOHH KLHL26 MRPS10 AADAC CYP2E1 ATP23 HIBCH
ARF5 FZD8 HYCC2 RASSF10 C9orf152 IDO2 ACADSB RAC3 NADK2 RBPMS2 GNRH1 FNBP4 APOA2 SLC13A2 SMYD2 SOD2 BFAR NAALADL2 SPRN CXCL12 IRF9 TMEM25 C20orf173 BBOX1 FIGN
YBEY PIGV DNPH1 PHF19 TBCCD1 ST3GAL6 PER3 GSTZ1 CYP7B1 PRR5 KCNN2 CMC4 C20orf204 STAT1 CCL27 PGPEP1L HDHD2 WDR97 SERPINA6 DDO UBE2R2 BRCA2 RYK OR51F1 GPLD1
ACVR2B GTPBP8 FMO3 AK2 GZF1 ZDHHC6 FREY1 HSPD1 DGAT2 HNRNPH3 PRODH PRADC1 PAH MAIP1 GPD1L PDRG1 PCCB ABCG5 PLPP3 AMER1 TSC22D3 SLC25A34 PLEKHB1 VLDLR PAQR9
VWA8 TMBIM6 INAFM1 P2RX3 SAP18 PRKACB TPST1 PDK1 MRPL49 ANO9 TIMM21 TRAK1 ACSM3 ANKH CYB5D1 NAA60 A1BG UPF3B HSD17B6 CBX2 SRSF2 STARD7 TMEM126B PCED1B PECR
DCDC2B ATG3 ANGPTL6 RMDN1 ACAA2 PPP1R15B PIEZO2 TIMM8A NOTUM UTP11 PLEKHA6 BMP2 PTPRT RDM1 SLC38A3 ZBTB48 UTS2 SPRING1 PREP ABCG8 SCRN2 ADRA2B CYP4B1 HACL1 CHRM1
SLC17A3 CAMTA1 SPEF1 RAG2 POU2AF2 CES3 HIBADH ANXA11 SYDE2 GLS2 P2RY1 INMT CDC26 AAGAB CD300LG ACSL1 UROC1 SULT1B1 ISOC2 FCGRT ENDOG PROC PNISR TXNRD3 IL15RA
TXNL4B DND1 HJURP MTFR1L EPHB6 NLRC3 ASPA CNBP HARS2 RBM39 EHMT1 LIFR ABHD6 BANP TGFBR3L DECR2 ADH7 HOMER2 TST ECHDC3 PRDX5 TFB1M PTDSS1 SPAG7 PDE8B
AQP9 IGFBP4 SLC1A2 PRODH2 EPB41L4B SETD4 HPD PITHD1 RETSAT C4orf33 PEX10 NDRG2 PBX2 PORCN KCNK10 PCTP KHDRBS3 ACY1 TEFM ACAT1 MYLK3 RMND1 TMEM41B CYP19A1 TMEM204
PGPEP1 MRPS18A REEP6 SOX17 KLHL13 GCDH DOLPP1 LEAP2 GPR135 RTN4IP1 RGP1 TOM1 IPO8 AZIN1 SORD AARD TK1 ARHGEF15 SLC39A5 TP53I11 NRN1 DOC2B HSD11B1 CFAP96 CNMD
GAMT GPR180 ZNF629 F7 RAI2 PDZK1 ADPRS NR1H4 ADGRG3 MASP2 HADH CDADC1 DBT SPINK5 IGFBP3 CLEC4G MROH2A COLEC11 ZNF385B CA8 HSD17B2 TLCD1 HADHB EIF2S3 MACROD1
KYAT1 AMN1 PYURF KCNE2 CA3 LUC7L3 ACBD6 PAPSS2 AKAP8 FDX1 MGME1 MMD ASPDH HNRNPD NFIX ATOSA HUS1 ALDH9A1 KIAA0040 FAM219B HSD3B1 DMRTA1 ESR1 HYAL1 TENT5C
OCEL1 HLF GLRX2 HNRNPH1 PRKAG1 MRPS26 PSMB9 ACSS3 ARHGAP6 PPARA AHCY TMEM18 AMOTL2 FGFR3 NACA IVD TYR ETFB CLASRP AGMAT MCM10 LHX2 CYP46A1 GIMAP1 PLEKHN1
GPR61 NDFIP1 SRGAP3 LRP2BP GOSR1 RAP2A PLAAT3 METTL13 RGN PANK3 AKT1 AMIGO2 ELAC1 RAB30 HOPX POLG NR1H3 FAM181B PSMG3 SDHAF2 DCXR HSD17B4 CABLES2 GBA2 MPST
TRIM24 DMAC2 MRPS5 TTC36 ELOVL3 SSBP2 RAB43 PLA2G4F COPS7B MGMT THRSP MPLKIP PRKAG2 HHIP MMAA SNED1 RSRC2 N4BP2L1 AIRE SLC39A2 ADCY5 DACT1 FABP2 GPT2 HTRA4
FOXRED1 PGAP1 EIF4B SLC25A38 GHRL CRYL1 PKDREJ CCDC62 PCMTD1 TCEANC2 OXLD1 DUSP13A SLC27A2 CREBZF ECH1 PEX11G ABI3BP NDUFS1 ST3GAL5 PIPOX GCSH ENPEP SMIM36 HAGH RPP40
CANT1 TRUB1 GYPC MRPL15 ADH1C TEF SCARF1 METRN DNASE1L2 DNAI3 NUDT22 CDC37L1 LRTM1 MCCC2 FAM181A HSBP1L1 EFNA5 CA1 AFMID SERPINB5 KIF12 RBBP5 IP6K1 HEY2 HAL
PXMP2 TMEM63A RPUSD4 MINPP1 CLEC14A CLK4 FIBIN MTHFD1 DCT SHMT1 TTC14 SLC25A11 HHIPL1 COLEC10 EN2 GSTO1 GANC BMP10 CACNG1 KCNMB2 SELENOP PRICKLE1 STK35 MMAB BDH2
COPZ2 F13B SLC17A2 CPOX BDH1 EIF2A C11orf71 NREP DPYS NDUFA9 SDHB TXNDC16 TPRKB TMEM179B MTERF4 SLC31A1 UPP2 TFAM PRSS53 CHAC2 CPPED1 ETFRF1 BCO1 ALDH6A1 ECM1
TDP2 ACE2 CHP1 DHRS7 TCN2 YTHDC1 ZNF146 NGEF YAP1 PTCD2 CATSPERQ TPCN1 SLC25A45 SLC22A5 KXD1 CADM3 ABCD2 GOLGA7 CTSF ATL2 JMJD6 CHCHD7 EGFL7 LHFPL5 MLXIPL
SEPSECS FAHD1 LMNB1 TTR ART3 TMEM144 SMARCD2 MTFP1 SLC10A1 TMEM201 MGLL IGF1 GYS2 MPC1 KMT5C IRX1 CPB1 GTF2H1 HGFAC ZBTB45 CYP8B1 SUMO1 L3HYPDH MC3R RSRP1
SLC66A2 RABGGTA HAO2 NDUFB10 ABHD14A CRYBB3 SVIP TMEM278 ZNF354B C22orf39 DNAJC28 SLC12A9 ZNF276 RMND5A UGP2 PIGG MSMP SLC27A5 LIN7A SLC2A9 PM20D1 OARD1 AFM SYT1 UQCRC1
CUX2 GSG1L FLAD1 PRLR NUDT7 CACNB4 TK2 P2RY4 ODC1 ZNF395 TRARG1 NRXN1 NR1I3 NIBAN3 HMGB1 OTC C2orf72 PTGR3 NDUFV2 KMO GALM COP1 SGPP2 CDKN2AIP SUCLA2
NCMAP SBK1 SURF6 PNPLA1 ECI2 TNFRSF25 PANK1 CLCN2 ALAD C1orf52 DIO1 INSRR HAO1 FN3K PEX6 CSRP3 POLR2M GRIK5 PHYH PPP1R9A POLR3G VDAC1 ZNF511 DNAJC7 ASB3
CPA2 TMC4 TP53RK CSTPP1 ADRA1B ACADL PURG IL1RAP CWF19L1 KLF1 ALB MTIF3 TINAGL1 TLR5 MON1A TMEM255B ECI1 RIDA RPA3 ASB2 RAB22A ICAM4 CHIC1 RRAGB IGFALS
NKAIN4 BCAT2 PRDM9 S100A16 METTL25B CTSC LRIT2 SLC23A2 NLRP6 EXOC3L1 CXorf58 SPTB LIPE CYP2F1 ZC3H8 DISP2 SDR42E1 SUSD4 SRSF7 RGS3 ACY3 PYGO1 TAFAZZIN FMO2 SLC2A5
DUSP28 B4GALNT2 RHOBTB3 ASL WDR5B TOMM70 IMPA1 CA2 NALF1 NIT2 ACOT11 MSANTD2 TFCP2 ZFTA GGACT ABCD3 TTLL10 FADS1 SEPTIN1 PDE7B FRA10AC1 SYTL1 CA5A GPT DEPTOR
USHBP1 ACSM1 GAS1 ARFRP1 GNA14 IMPG2 FADS3 MBL2 SCNN1A MVD GPATCH2 AK3 PDP2 HADHA MID1IP1 SARDH ACOT12 SNRK RFX4 OIT3 SLC43A1 CNOT8 HSD17B11 SLC3A1 MTERF3
OLIG3 HPGD SLC16A4 CCDC39 PRR16 SUCNR1 MAOB TIAM2 ZCCHC24 PON1 RBM4 PHB1 CFAP68 MAGIX MAP2K6 LUC7L2 PIGR INSIG1 TXN2 SLCO1B3 LITAFD PTH1R FGF1 CHRNA5 SLC29A1
ADTRP IGFBP5 CCDC171 C8G ZAP70 SLC25A35 SLC25A16 MROH8 NEB NUDCD2
